Set: BD-22-KS33_0.01uM
Species: Homo sapiens
Database: Harmonizome dataset NIBR DRUG-seq U2OS MoA Box Gene Expression Profiles
Description: Dose=0.01uM, Aptazapine, ADRA2A antagonist targeting ADRA2A (Novartis, 51355)
Link: https://pubchem.ncbi.nlm.nih.gov/compound/51355
Set type: drug perturbation
Association: gene-drug perturbation associations by differential expression of gene following drug perturbation
Measurement: gene expression by RNA-seq

Increased expression (2):
- MYH6 (myosin heavy chain 6)
- PRR20G (proline rich 20G)

Decreased expression (11):
WDR6, SHKBP1, TLNRD1, FGFR1, TXLNA, MAGED1, RUVBL1, TUBB6, UBE2Z, PPP1R12C, NOP2
